Organism: Mus musculus
Source: KEA3, kinase perturbations GEO library
Content: genes that change after a single kinase is perturbed (GEO study)

Genes (336):
Arhgdib Bex3 Tuba1b Angptl7 Mrpl23 Sec14l1 Mdh2 Jup Dynll2 Rhoc Prdx1 Cadm4 Pkm Gclm Rpl26 Nfkbia Hoxb2 Rras2 1200016E24RIK Plpp3 E430024C06RIK Fis1 Man1a Cfl2 Hacd4
Crabp2 Nars1 3930401B19Rik Ldhb Armcx2 Dag1 Nrep Neo1 Ptprf Palld Lama5 Ptgs1 Gpx8 Tagln Rrp1 Inmt Ankrd13c Slc16a1 Tmbim6 Alad Tsc22d1 Hspg2 Eno1b Eif5a Serpinb6b
Ccnd1 Rpl3 Tmem14c Myo1c Gata6 Pmepa1 Cxcl15 F2r Ptgis Ybx3 Ier3 Phlda1 Col11a1 Ccl2 Gpm6a Mid1ip1 Tagln2 Park7 Cebpb Prg4 Tmsb4x Dnaja1 Pdpn Stk26 Akap12
Loxl1 Psma2 Rps4l Hspa5 Ndfip1 Mgp Psmb7 Gng5 Rpl37rt Higd2a LOC100505088 Fgf18 Cox14 Micos10 Fam162a Rpl31-ps12 Igfbp6 Bicc1 Cavin2 Rps27l Gas1 Fn1 Ajuba Gapdh Chchd2l2
Myrf Cxcl12 Mta1 Crip1 H19 Pacsin2 Atf5 Lpl Mgst1 Mrfap1 Cyp1b1 Col4a2 Gm10268 H2ac23 Tnfrsf12a Fxyd5 Ccn2 Ccdc80 Ltbp2 C1s1 Npc2 Snta1 Eif2s3x Gadd45b Tinagl1
Rhou Smdt1 F11r Mmd Hspb1 Gm7334 Serping1 Lbp Eif4h Oaz1-ps Plod2 Tgfb3 Cdc42ep1 Gpi1 Tpd52 Dkk3 Steap1 Ahcyl1 Pbxip1 Grb10 Id1 Atp1b1 Txndc5 Ndufa1 Cct6a
Ctps1 Macroh2a1 Gm16374 Cox6a1 Gm12191 Anxa3 Mif Tm4sf1 Rps26 Fbln5 Bsg Gm13430 Xist Selenop Phldb2 Rpl34 Prss12 Tcf21 Syne2 Stard10 Cd200 Eef2 Wt1 Cks1b Col5a2
Clic4 Nnat Cd248 P4ha1 Cd151 Fbln7 Fscn1 Mast2 Actb Rnf130 Rps15 Tmem176b Cks2 Lum Gm5643 Gpx4 Upk3b Rps29 Prdx6 Esd Uqcrb Rspo1 Rps5 Hal Nherf1
Ltbp3 Lgals3 Ifrd1 Lox Zfp36l1 Dhrs3 Phf5a Col12a1 Tpi1 Slc38a1 Sqle Fads2 Slc25a5 Chchd2 Por Igfbp4 Igfbp3 Rpl19 Sfrp1 Ugt1a10 Zyx Cd82 Eif3d Kcnab1 Ogn
Ccn1 Rbp1 Sdc4 Spon2 Tgm2 S100a11 Mcm7 Npepl1 Ghr Tmem98 Pfn2 Cyc1 Timp3 Dcn Rpl7a Rps23 Ucp2 Pcna Tubb6 Tmem176a Yaf2 Cstb 6720475J19Rik Pgrmc1 Mtss1
Col4a5 Naca Laptm4a Apoe Cyb5r3 S100a10 Ahcy Cldn15 Rpl36a Hsp90aa1 Ecm1 Ptges3 Tor4a Dap Slc48a1 Adam9 Pakap Igfbp2 Ahr H6pd Pls3 Scd1 Celf2 Gask1b Arl4c
Sqstm1 Cox6c Aldh1a1 Oaz1 Csf1 S100a16 Peg3 Amotl2 Bmp4 Aopep Mmp3 Rpl36al 1200015M12Rik Mfap5 Cd81 LOC100504949 Rps7 Islr Ermp1 Igf2 Podxl Slc43a3 Gstm2 Aldh1a2 H2az1
Erh Rbbp7 Rpl41 Lgals1 Pawr Fads1 Tmem132a Ezr Prnp Rpa1 Uqcr11 Kpna2 Pdlim1 Akt1 C3 Gsta4 Atp5f1d Laptm4b Coxfa4 S100a6 Oxct1 Vcp Id3 Pgam1 Arln
Slc25a3 Col4a1 Ran Gabarapl1 Bnc1 Malat1 Ccn3 Ctsl Ubr5 Psmd2 Rpl17-ps9

Set: AKT1 KO MOUSE GSE2746 SAMPLE 220
